AF-11-IL39_0.1uM
Homo sapiens, Harmonizome dataset NIBR DRUG-seq U2OS MoA Box Gene Expression Profiles

Dose=0.1uM, (S)-2-Methyl-1-((4-methyl-5-isoquinoline)sulfonyl)-homopiperazine, PKC Kinase nhibitor;ROCK gene inhibitor targeting PRKACA, ROCK1, ROCK2 (Novartis, 448043)

Link: https://pubchem.ncbi.nlm.nih.gov/compound/448043
Set type: drug perturbation
Association: gene-drug perturbation associations by differential expression of gene following drug perturbation
Measurement: gene expression by RNA-seq

Increased expression (8):
ARHGEF39 RHOG MCM4 RPLP1 C19orf33 ABCC9 RPL35 PLCB3

Decreased expression (3):
SMIM10L1, SEC14L3, SAFB
